# CPC013 MCF7 24H-trichostatin a-10.0

Organism: Homo sapiens
Source: Enrichr library LINCS L1000 Chem Pert
Set type: genes differentially expressed after treatment with a drug or compound
Resource: https://clue.io/

Up-regulated or higher (192):
ARHGDIA, SMC1A, PPIG, CXCR6, PPP1R3D, DAO, CDC42BPA, BCL6, RAP2A, HLA-F-AS1, GNAI2, ECEL1, CCDC144A, ETV2, CDK10, DPM2, CCKBR, CPNE6, SLC17A7, APBB2, LST1, CEP85, DST, ENSA, ITGB4,
TNFRSF25, MEIS3P1, ZNF862, APOA1, NSG2, NPAS2, ACOX3, DMTN, ABL1, TIMP2, GZMK, CALU, GUCY1B2, LIMCH1, NUP62, RAB3GAP2, APBA1, NBR1, CD58, DNAJC15, CCND2, CAMK2B, CHD5, PAGR1, GRM1,
ZNF91, BAX, DLGAP1, GHR, NOX4, ATF7IP, VCAM1, CACNA1F, H2AX, CEP68, DR1, PNP, HBS1L, CDKN2D, GTF2E2, LIG3, ACAT2, CASQ2, CRISP1, ENDOU, CFH, AOX1, CYP2A7, CDKN2A, ABCF3,
ABCC3, CD44, BEST2, ALAS1, CLU, MAP2K2, DCTD, ABCB6, GYPA, MYNN, CHRD, CCNA1, DSG2, ELP4, CPNE3, AURKA, RASA1, TEDC2, ZNF586, GALR2, PTGES, CREBL2, DAPK1, FAM168B, ACOX1,
UTP14A, ARHGAP11A, C1QA, ADCYAP1, GTF2H3, ZWINT, AKR1C2, KAT8, CCNA2, KCNF1, BRMS1, ABCC6, ADAM22, MPC2, RMC1, FAM174C, SPP1, KRAS, GSC2, CNPPD1, RC3H2, CHERP, PTPRF, NOTCH1, BAP1,
MT1G, LAMA3, HMGXB4, CA12, PDGFRA, PPP6R1, CDK13, COL1A1, FSHB, PTK2B, EDEM3, MELK, BHMT2, IGHA1, AGPAT4, DYRK2, MTMR7, NCR3, CRH, FAS, ACO2, ATP6V0A2, P4HA2, DPH5, ZWILCH,
CEP57, MIA2, SLC35B1, DDX52, DNAJB1, GDF10, CLDN18, EIF4EBP2, TSPOAP1, CTNNA1, DHRS12, DNMT3L, PMVK, ADAM23, ZNF813, GP9, CLASP2, CMPK1, ARHGAP28, HAB1, APOE, ANP32A, DCUN1D4, ZNF816, CAPG,
IFT122, VWA7, B3GALT4, AP1G2, C1QB, COPS7B, GNAI3, PLS1, BCL7C, WWC2, EPHA3, EN2, COL18A1, CLPX, COPS8, FRS2, CHIT1

Down-regulated or lower (170):
ZPBP TIMM17B DAXX SHB POP4 FUBP1 COL4A3 DNAJC6 ARHGEF12 DNAH17 CD3G GUCY1A2 ATP2C1 ACTR2 TPD52L2 ZP2 EFCAB14 HLA-DRA HADH ZNF84 ANKRD27 SLF2 GRM4 CNOT7 TMCO1
CD7 UBE3C ARHGAP25 HLA-DMA PRR15L NPRL3 DUSP4 PSMB1 CLCA1 CLTB CHL1 UTP25 CLOCK FGFR2 COA1 CCNP ARID4B BMP4 ADCY1 ZNHIT6 ADD3 IKZF1 CASP10 AASDHPPT BAHD1
MAPK13 YRDC ADAM12 STAT5B ZNHIT1 IGF2R USP14 DBP LINC01565 MYL9 AMD1 FBRS DIMT1 POLR1HASP ZSCAN16 EBP ELK4 TCERG1 CGA BMP5 CABIN1 ARHGAP35 IL12A POLD4 AGK
ATP9A ZZEF1 COPB2 ADGRE3 ADSL GABRR2 JPT2 KNG1 ZYX CCNT2 ZMYM2 CD4 CBS ARL6IP4 CROCC ASAH1 MNAT1 CTNND1 CRYBB1 ATP6V1D ZNHIT2 DIPK2B CD24 NOSIP GGCX
BLCAP NALF2 HUWE1 FBXO11 HUS1 B3GALT1 ACTR5 HUNK FKBP1A GPR161 CXCL2 ZSCAN12 CALML3 EIF2AK1 BAZ2A RAB3GAP1 ZNF93 TOX4 LRCH1 CCHCR1 NRIP3 CRYZ FBLN2 P2RY13 FAM13A
PLOD3 TAF6 URI1 CD207 DDX43 FOXM1 DGCR6L CACNG2 OXA1L EVI2B C2CD2 CIRBP FERMT2 CASK CHD3 ALDOC DEGS1 ASMT PHGDH SLC25A46 TMPRSS3 ATP2A3 TRAPPC6A ZRSR2 MSH6
GFRA4 DSP SMNDC1 GATA3 ZNRF4 ZNF839 ASB1 ZNF783 CALY BLK GLOD4 CAPZB IFNGR1 CDC14A MOG ARPC5 DUSP3 CTTN TAOK2 RECK
